CPC019 VCAP 24H-BRD-K57678861-10.0
Homo sapiens, Enrichr library LINCS L1000 Chem Pert

Set type: genes differentially expressed after treatment with a drug or compound
Resource: https://clue.io/

Up-regulated or higher (97):
ESYT1, JMJD7, ARID4B, DPYSL4, CAPN1, HLF, CBFA2T2, CDH17, AGPAT4, CD40, ASIC2, CAPRIN1, CD8B, IPO9, ASPN, CYLD, AGPAT3, COPE, IQGAP1, PLS1, PPIL2, SKIC2, ARHGEF3, DDR2, CRYGA,
RABL6, AKT1, CUL5, CALU, CREBBP, FFAR2, ALMS1, CREB3L1, CDO1, CAPN9, CDKN2D, APAF1, FOXN3, LHCGR, AFM, ACTB, ETAA1, ATP5MJ, AOX1, MTCL1, TM4SF1, PKP3, CEP85, ADAMTS7, AKT3,
ADAR, ADCYAP1, FBXO24, ZWILCH, DACT1, APBB2, ADCK2, ETV2, GATA2, BMP1, C6orf120, GPER1, ABHD2, ETF1, KCNMA1, ANGEL2, DGKE, CFH, HESX1, PRKCI, CCDC144A, CCKAR, CCDC15, ZNF329, BCKDHB,
PPP2R5D, FOSL2, SPACA9, C2, IGHM, DUOX2, CCNA2, PPP1R14B, ASB4, IL1R2, BTD, HAUS5, ARPC2, AHCYL2, ADAMTS8, MEST, SPAG7, ARTN, APOE, KHDRBS3, MAPKAPK5, NDUFAF5

Down-regulated or lower (53):
- ADAMTS6 (ADAM metallopeptidase with thrombospondin type 1 motif 6)
- ADGRE3 (adhesion G protein-coupled receptor E3)
- ADH5 (alcohol dehydrogenase 5 (class III), chi polypeptide)
- ALX3 (ALX homeobox 3)
- APBA2 (amyloid beta precursor protein binding family A member 2)
- ASAH1 (N-acylsphingosine amidohydrolase 1)
- ASIC1 (acid sensing ion channel subunit 1)
- ATP2C1 (ATPase secretory pathway Ca2+ transporting 1)
- BMP1 (bone morphogenetic protein 1)
- BRCA2 (BRCA2 DNA repair associated)
- C19orf53 (chromosome 19 open reading frame 53)
- CABIN1 (calcineurin binding protein 1)
- CAPN2 (calpain 2)
- CASP3 (caspase 3)
- CCR9 (C-C motif chemokine receptor 9)
- CD44 (CD44 molecule (IN blood group))
- CLCA1 (chloride channel accessory 1)
- CLIC3 (CLIC family member 3)
- CNOT4 (CCR4-NOT transcription complex subunit 4)
- COPB2 (coat protein complex I subunit beta 2)
- CR2 (complement C3d receptor 2)
- CTTN (cortactin)
- CYP2C9 (cytochrome P450 family 2 subfamily C member 9)
- DNAJC9 (DnaJ heat shock protein family (Hsp40) member C9)
- DPP6 (dipeptidyl peptidase like 6)
- EED (embryonic ectoderm development)
- EFCAB14 (EF-hand calcium binding domain 14)
- EFHD1 (EF-hand domain family member D1)
- F2R (coagulation factor II thrombin receptor)
- FBXO11 (F-box protein 11)
- FER1L4 (fer-1 like family member 4 (pseudogene))
- FHL1 (four and a half LIM domains 1)
- FKBP4 (FKBP prolyl isomerase 4)
- GRAMD4 (GRAM domain containing 4)
- H2AC4 (H2A clustered histone 4)
- H2AC6 (H2A clustered histone 6)
- HGFAC (HGF activator)
- HIF3A (hypoxia inducible factor 3 subunit alpha)
- HLA-DRA (major histocompatibility complex, class II, DR alpha)
- HNRNPL (heterogeneous nuclear ribonucleoprotein L)
- HTR2C (5-hydroxytryptamine receptor 2C)
- LPGAT1 (lysophosphatidylglycerol acyltransferase 1)
- MBNL2 (muscleblind like splicing regulator 2)
- NOSIP (nitric oxide synthase interacting protein)
- PDE4DIP (phosphodiesterase 4D interacting protein)
- PRKACA (protein kinase cAMP-activated catalytic subunit alpha)
- PSMG1 (proteasome assembly chaperone 1)
- RFX5 (regulatory factor X5)
- SHB (SH2 domain containing adaptor protein B)
- SMNDC1 (survival motor neuron domain containing 1)
- SRC (SRC proto-oncogene, non-receptor tyrosine kinase)
- TPD52L2 (TPD52 like 2)
- UBE3B (ubiquitin protein ligase E3B)
